Gene set: LJP005 MCF7 3H-NVP-AUY922-10
Species: Homo sapiens
Database: Enrichr library LINCS L1000 Chem Pert
Set type: genes differentially expressed after treatment with a drug or compound
Resource: https://clue.io/

Up-regulated or higher (55):
ADGRG6, ATF3, ATF4, BAG3, COL11A1, CRISP3, CRISPLD2, CSRP2, CXCL5, CYB5A, DDIT3, DDIT4, DNAJB1, DNAJB9, DUSP1, EGFR, FKBP11, FKBP14, FN1, GPM6B, GPX3, H2BC8, HERPUD1, HOXC6, HSPA1A,
HSPA6, IGFBP4, JMJD6, JUN, KRT19, KRT7, LTF, MSRA, MT1E, MT1F, MT1G, MT1M, MT1X, NEAT1, NFIL3, PLPP3, SCGB2A2, SDC1, SLC2A5, SLC39A14, SLPI, SNAP25, SPATS2L, SPINT2, SYT1,
TCIM, TMEM176B, TPD52L2, XIST, ZNF586

Down-regulated or lower (43):
- ADO (2-aminoethanethiol dioxygenase)
- APOE (apolipoprotein E)
- CCND2 (cyclin D2)
- CELSR2 (cadherin EGF LAG seven-pass G-type receptor 2)
- CPE (carboxypeptidase E)
- CTSV (cathepsin V)
- DDX3Y (DEAD-box helicase 3 Y-linked)
- EGR2 (early growth response 2)
- EIF1AY (eukaryotic translation initiation factor 1A Y-linked)
- FAM20B (FAM20B glycosaminoglycan xylosylkinase)
- GLUL (glutamate-ammonia ligase)
- GNAI1 (G protein subunit alpha i1)
- HDAC9 (histone deacetylase 9)
- IFI16 (interferon gamma inducible protein 16)
- IGFBP7 (insulin like growth factor binding protein 7)
- ITM2A (integral membrane protein 2A)
- KLF4 (KLF transcription factor 4)
- LEFTY1 (left-right determination factor 1)
- MARCKSL1 (MARCKS like 1)
- MCAM (melanoma cell adhesion molecule)
- MET (MET proto-oncogene, receptor tyrosine kinase)
- MMP9 (matrix metallopeptidase 9)
- MSN (moesin)
- NIBAN1 (niban apoptosis regulator 1)
- PFDN4 (prefoldin subunit 4)
- PRKAR2B (protein kinase cAMP-dependent type II regulatory subunit beta)
- PTGS2 (prostaglandin-endoperoxide synthase 2)
- PTHLH (parathyroid hormone like hormone)
- RBP4 (retinol binding protein 4)
- RFC2 (replication factor C subunit 2)
- RGS1 (regulator of G protein signaling 1)
- RGS2 (regulator of G protein signaling 2)
- RPS4Y1 (ribosomal protein S4 Y-linked 1)
- SATB1 (SATB homeobox 1)
- SERPINE2 (serpin family E member 2)
- SLC25A13 (solute carrier family 25 member 13)
- SLC44A4 (solute carrier family 44 member 4)
- TES (testin LIM domain protein)
- TM4SF1 (transmembrane 4 L six family member 1)
- TOX3 (TOX high mobility group box family member 3)
- TSPAN8 (tetraspanin 8)
- TXNDC9 (thioredoxin domain containing 9)
- YWHAB (tyrosine 3-monooxygenase/tryptophan 5-monooxygenase activation protein beta)
